CRCGN008_HEPG2_24H:C02
Homo sapiens, Harmonizome dataset Carcinogenome Chemical Perturbation Carcinogenicity Signatures

benzyl-alcohol 19.8 um perturbation at 24 h in HEPG2 (Carcinogenome)

Set type: small molecule perturbation
Association: gene-small molecule perturbation associations by differential expression of gene following small molecule perturbation
Measurement: gene expression by L1000 assay

Increased expression (40):
PPARG, CHMP6, P4HTM, RPL39L, MYLK, INPP4B, E2F2, CBR3, ADRB2, ATP11B, CXCR4, GSTZ1, SMARCD2, KLHL9, HDGFL3, CLPX, SNAP25, EGF, GNA15, PRR15L, PLSCR3, MAP7, IKBKE, MAST2, TBC1D31,
ZNF217, CYCS, TNIP1, ADH5, S100PBP, DCUN1D4, NUP43, TBP, UQCC1, ADAT1, NT5C2, PGAM4, MB, NDST2, MYBPC1

Decreased expression (36):
ST6GALNAC2 RAI14 NRIP1 CDC20 DHRS7 CD320 FASTKD5 ILK DDX3Y CCNB2 ALDH1A1 FGFR4 RBM15B LSM5 CCNB1 RAI2 SNX11 HSPA4 TTI2 KDR AZGP1 MEP1B PGAP4 MMRN2 CCNH
LRPAP1 RBM34 REG1A RARRES2 ITGB1BP1 NOTCH4 BMP4 CBLIF JADE3 H1-2 HTR3A
